Organism: Homo sapiens
Source: Enrichr library LINCS L1000 Chem Pert
Set type: genes differentially expressed after treatment with a drug or compound
Resource: https://clue.io/

Up-regulated or higher (122):
NOS3, DDB1, ITGA2, CCR9, CACNG5, APBB2, XBP1, ASIC2, TRIM13, PAX4, ST6GAL1, MCTP1, DTNA, LAP3, ALDH7A1, C2CD5, CCL25, NPRL3, TCERG1, EN1, HDAC6, SLC5A6, CEP76, GPD2, PLCE1,
FOXM1, ASPN, NPAS2, JPT2, GPR22, TAFAZZIN, HACD3, MACROH2A1, BCL10, ATP5F1D, ATP1A1, CA4, ALG8, CLDN7, KCTD5, ITGA4, COL4A3, TG, TBC1D1, GABRB3, CRBN, NQO2, ABCA4, CHMP1B, CYP2E1,
UTP14A, MNAT1, NPC1, UBQLN2, TANK, CBLL1, CUL4B, IL6ST, CNPY2, ARHGAP33, EDA2R, RPA1, STUM, CAPZB, PPIL2, REEP4, RREB1, HEMK1, NPEPL1, JUN, AQP1, FAM149B1, ARRB2, FBXO11, GULP1,
CUL5, CAPN10, MKNK1, HAVCR1, CHD8, CA14, FBXL12, WSB2, LAMA4, SYK, AAGAB, KRT5, AKR1B1, AMDHD2, C5, AHR, CDH3, NABP1, CACNG4, SH3BP5, ABCC3, FAIM, CARMIL1, ALX3, ASRGL1,
AQP7, PAIP1, PKLR, ADH5, ARHGAP28, PODNL1, BTBD7, LARP1, DNMT3L, SNCA, WNT7A, HNF4G, ESR1, ALPK1, CPD, BICD2, SMNDC1, PHKB, CRYGB, ABHD6, ARHGAP35, HSD17B11

Down-regulated or lower (35):
- SGCB (sarcoglycan beta)
- CDC27 (cell division cycle 27)
- EXOSC2 (exosome component 2)
- AHCYL2 (adenosylhomocysteinase like 2)
- RPN1 (ribophorin I)
- CAMK2A (calcium/calmodulin dependent protein kinase II alpha)
- ASGR1 (asialoglycoprotein receptor 1)
- FXYD5 (FXYD domain containing ion transport regulator 5)
- DCAF8 (DDB1 and CUL4 associated factor 8)
- IGHM (immunoglobulin heavy constant mu)
- APPBP2 (amyloid beta precursor protein binding protein 2)
- CD7 (CD7 molecule)
- PPWD1 (peptidylprolyl isomerase domain and WD repeat containing 1)
- LAMA3 (laminin subunit alpha 3)
- MAPKAPK2 (MAPK activated protein kinase 2)
- APOC4 (apolipoprotein C4)
- EGFL6 (EGF like domain multiple 6)
- AGXT (alanine--glyoxylate aminotransferase)
- KIF14 (kinesin family member 14)
- ADAMTS7 (ADAM metallopeptidase with thrombospondin type 1 motif 7)
- CCHCR1 (coiled-coil alpha-helical rod protein 1)
- NRAS (NRAS proto-oncogene, GTPase)
- CEP135 (centrosomal protein 135)
- EED (embryonic ectoderm development)
- RECK (reversion inducing cysteine rich protein with kazal motifs)
- ZNF83 (zinc finger protein 83)
- MELK (maternal embryonic leucine zipper kinase)
- SESN1 (sestrin 1)
- UBE2J1 (ubiquitin conjugating enzyme E2 J1)
- DAXX (death domain associated protein)
- PPP1R7 (protein phosphatase 1 regulatory subunit 7)
- HSPH1 (heat shock protein family H (Hsp110) member 1)
- TUBB6 (tubulin beta 6 class V)
- ZNF821 (zinc finger protein 821)
- ASGR2 (asialoglycoprotein receptor 2)

Gene set: CPC005 A549 6H-rhodomyrtoxin b-10.0
